CPC009 MCF7 6H-BRD-K56111351-10.0
Homo sapiens, Enrichr library LINCS L1000 Chem Pert

Set type: genes differentially expressed after treatment with a drug or compound
Resource: https://clue.io/

Up-regulated or higher (31):
ANXA11 CHRNB1 APOE AURKA CACNB1 ADRA1A ATG3 AIMP2 APOA1 BCLAF1 PTK2B HMBS ARPC4 TMEM258 KCNK15 KLK8 CACYBP ADD3 GP9 ITGA4 DKK3 ADRB3 IL16 GART PNLIPRP2
CTDSP1 TAFAZZIN CTDP1 ADAM18 NFKBIB CLN3

Down-regulated or lower (37):
- ESRRA (estrogen related receptor alpha)
- BTG3 (BTG anti-proliferation factor 3)
- MTCL1 (microtubule crosslinking factor 1)
- AP3S2 (adaptor related protein complex 3 subunit sigma 2)
- SLC27A3 (solute carrier family 27 member 3)
- BMP15 (bone morphogenetic protein 15)
- DR1 (down-regulator of transcription 1)
- WASHC4 (WASH complex subunit 4)
- BMP7 (bone morphogenetic protein 7)
- CADM4 (cell adhesion molecule 4)
- IPO13 (importin 13)
- CAPN9 (calpain 9)
- ANKRD10 (ankyrin repeat domain 10)
- HDAC6 (histone deacetylase 6)
- ALDH3A2 (aldehyde dehydrogenase 3 family member A2)
- EID1 (EP300 interacting inhibitor of differentiation 1)
- ARHGAP28 (Rho GTPase activating protein 28)
- IKBKB (inhibitor of nuclear factor kappa B kinase subunit beta)
- SLC29A1 (solute carrier family 29 member 1 (Augustine blood group))
- ABCG1 (ATP binding cassette subfamily G member 1)
- ITGB5 (integrin subunit beta 5)
- ATF4 (activating transcription factor 4)
- TNFRSF21 (TNF receptor superfamily member 21)
- PTMA (prothymosin alpha)
- NFKBIA (NFKB inhibitor alpha)
- SLC19A4P (solute carrier family 19 member 4, pseudogene)
- GAPDH (glyceraldehyde-3-phosphate dehydrogenase)
- PLSCR2 (phospholipid scramblase 2)
- ALG8 (ALG8 alpha-1,3-glucosyltransferase)
- RFC2 (replication factor C subunit 2)
- CNOT4 (CCR4-NOT transcription complex subunit 4)
- FRZB (frizzled related protein)
- CALM1 (calmodulin 1)
- ABCC6 (ATP binding cassette subfamily C member 6)
- COG7 (component of oligomeric golgi complex 7)
- EPM2A (EPM2A glucan phosphatase, laforin)
- TIMELESS (timeless circadian regulator)
